# AR-SKBR3

Organism: Homo sapiens
Source: Enrichr library LINCS L1000 Ligand Perturbations
Set type: genes differentially expressed after treatment with a ligand
Resource: https://clue.io/

Up-regulated or higher (150):
- AKAP12 (A-kinase anchoring protein 12)
- ALDH1A3 (aldehyde dehydrogenase 1 family member A3)
- AREG (amphiregulin)
- ATF3 (activating transcription factor 3)
- BAG3 (BAG cochaperone 3)
- BHLHE40 (basic helix-loop-helix family member e40)
- BTG2 (BTG anti-proliferation factor 2)
- BTG3 (BTG anti-proliferation factor 3)
- CAB39 (calcium binding protein 39)
- CASP10 (caspase 10)
- CCL2 (C-C motif chemokine ligand 2)
- CCL8 (C-C motif chemokine ligand 8)
- CCN1 (cellular communication network factor 1)
- CCN2 (cellular communication network factor 2)
- CCND1 (cyclin D1)
- CCND2 (cyclin D2)
- CCNL1 (cyclin L1)
- CD55 (CD55 molecule (Cromer blood group))
- CEMIP2 (cell migration inducing hyaluronidase 2)
- CREM (cAMP responsive element modulator)
- CXCL8 (C-X-C motif chemokine ligand 8)
- CYTH1 (cytohesin 1)
- CYTIP (cytohesin 1 interacting protein)
- DDX21 (DExD-box helicase 21)
- DDX3Y (DEAD-box helicase 3 Y-linked)
- DFFB (DNA fragmentation factor subunit beta)
- DLK1 (delta like non-canonical Notch ligand 1)
- DLX2 (distal-less homeobox 2)
- DNMBP (dynamin binding protein)
- DUSP1 (dual specificity phosphatase 1)
- DUSP4 (dual specificity phosphatase 4)
- DUSP5 (dual specificity phosphatase 5)
- EDN1 (endothelin 1)
- EGR1 (early growth response 1)
- EGR2 (early growth response 2)
- EGR3 (early growth response 3)
- EIF1AY (eukaryotic translation initiation factor 1A Y-linked)
- EIF5A (eukaryotic translation initiation factor 5A)
- EMP1 (epithelial membrane protein 1)
- EPHA2 (EPH receptor A2)
- EREG (epiregulin)
- ERO1A (endoplasmic reticulum oxidoreductase 1 alpha)
- ETS2 (ETS proto-oncogene 2, transcription factor)
- EZR (ezrin)
- F2RL1 (F2R like trypsin receptor 1)
- F3 (coagulation factor III, tissue factor)
- FBN2 (fibrillin 2)
- FHL2 (four and a half LIM domains 2)
- FOS (Fos proto-oncogene, AP-1 transcription factor subunit)
- FOSB (FosB proto-oncogene, AP-1 transcription factor subunit)
- FOSL1 (FOS like 1, AP-1 transcription factor subunit)
- FOSL2 (FOS like 2, AP-1 transcription factor subunit)
- GABPB1 (GA binding protein transcription factor subunit beta 1)
- GAL (galanin and GMAP prepropeptide)
- GDF15 (growth differentiation factor 15)
- GEM (GTP binding protein overexpressed in skeletal muscle)
- GLRX (glutaredoxin)
- GNAI1 (G protein subunit alpha i1)
- GPR183 (G protein-coupled receptor 183)
- GPRC5A (G protein-coupled receptor class C group 5 member A)
- HBB (hemoglobin subunit beta)
- HBEGF (heparin binding EGF like growth factor)
- HOPX (HOP homeobox)
- IER2 (immediate early response 2)
- IER3 (immediate early response 3)
- IER5 (immediate early response 5)
- INPP4B (inositol polyphosphate-4-phosphatase type II B)
- IRS1 (insulin receptor substrate 1)
- ISG20 (interferon stimulated exonuclease gene 20)
- JUN (Jun proto-oncogene, AP-1 transcription factor subunit)
- JUNB (JunB proto-oncogene, AP-1 transcription factor subunit)
- KDM5B (lysine demethylase 5B)
- KDM5D (lysine demethylase 5D)
- KLF10 (KLF transcription factor 10)
- KLF4 (KLF transcription factor 4)
- KLF6 (KLF transcription factor 6)
- KLK10 (kallikrein related peptidase 10)
- KRT16 (keratin 16)
- KRT17 (keratin 17)
- KRT6A (keratin 6A)
- KRT6B (keratin 6B)
- KYNU (kynureninase)
- LAMC2 (laminin subunit gamma 2)
- LDLR (low density lipoprotein receptor)
- LIF (LIF interleukin 6 family cytokine)
- LPAR6 (lysophosphatidic acid receptor 6)
- MAFF (MAF bZIP transcription factor F)
- MCL1 (MCL1 apoptosis regulator, BCL2 family member)
- MET (MET proto-oncogene, receptor tyrosine kinase)
- MFHAS1 (multifunctional ROCO family signaling regulator 1)
- MIR22HG (MIR22 host gene)
- NAV3 (neuron navigator 3)
- NR4A1 (nuclear receptor subfamily 4 group A member 1)
- NR4A2 (nuclear receptor subfamily 4 group A member 2)
- NR4A3 (nuclear receptor subfamily 4 group A member 3)
- OSBPL10 (oxysterol binding protein like 10)
- OSBPL3 (oxysterol binding protein like 3)
- PHLDA1 (pleckstrin homology like domain family A member 1)
- PHLDA2 (pleckstrin homology like domain family A member 2)
- PI3 (peptidase inhibitor 3)
- PLAU (plasminogen activator, urokinase)
- PLAUR (plasminogen activator, urokinase receptor)
- PLK2 (polo like kinase 2)
- PPP1R15A (protein phosphatase 1 regulatory subunit 15A)
- PTHLH (parathyroid hormone like hormone)
- PTP4A1 (protein tyrosine phosphatase 4A1)
- QSOX1 (quiescin sulfhydryl oxidase 1)
- RGCC (regulator of cell cycle)
- RGS1 (regulator of G protein signaling 1)
- RGS2 (regulator of G protein signaling 2)
- RND3 (Rho family GTPase 3)
- RPS4Y1 (ribosomal protein S4 Y-linked 1)
- RRP12 (ribosomal RNA processing 12 homolog)
- RRP15 (ribosomal RNA processing 15 homolog)
- RYBP (RING1 and YY1 binding protein)
- SCD5 (stearoyl-CoA desaturase 5)
- SCUBE2 (signal peptide, CUB domain and EGF like domain containing 2)
- SERPINB1 (serpin family B member 1)
- SERPINB2 (serpin family B member 2)
- SERPINB5 (serpin family B member 5)
- SERPINE1 (serpin family E member 1)
- SIK1 (salt inducible kinase 1)
- SLC2A3 (solute carrier family 2 member 3)
- SLC7A11 (solute carrier family 7 member 11)
- SLCO4A1 (solute carrier organic anion transporter family member 4A1)
- SMAD3 (SMAD family member 3)
- SOX9 (SRY-box transcription factor 9)
- SPRR1A (small proline rich protein 1A)
- SPRR2B (small proline rich protein 2B)
- STC1 (stanniocalcin 1)
- STK17A (serine/threonine kinase 17a)
- TBX3 (T-box transcription factor 3)
- TFAP2A (transcription factor AP-2 alpha)
- THBS1 (thrombospondin 1)
- TICAM1 (TIR domain containing adaptor molecule 1)
- TIGAR (TP53 induced glycolysis regulatory phosphatase)
- TIPARP (TCDD inducible poly(ADP-ribose) polymerase)
- TNFAIP3 (TNF alpha induced protein 3)
- TNFRSF10B (TNF receptor superfamily member 10b)
- TNFRSF12A (TNF receptor superfamily member 12A)
- TNFRSF21 (TNF receptor superfamily member 21)
- TRIB1 (tribbles pseudokinase 1)
- TSC22D2 (TSC22 domain family member 2)
- TUBB2A (tubulin beta 2A class IIa)
- UPP1 (uridine phosphorylase 1)
- VEGFA (vascular endothelial growth factor A)
- VEGFC (vascular endothelial growth factor C)
- ZC3H12A (zinc finger CCCH-type containing 12A)
- ZFP36 (ZFP36 zinc finger CCCH-type)
- ZFP36L2 (ZFP36 like 2 zinc finger CCCH-type)

Down-regulated or lower (159):
PTTG1, CDKN2C, TCF4, RAP2A, RBL2, ASPM, SLC25A36, PLAAT3, XIST, VCAM1, EFS, SERPINF1, DERA, CXCL12, CRIP1, GYG1, BHLHE41, PRODH, RGS13, WWOX, GAS1, WIF1, RAD9A, MPHOSPH9, TWF1,
ERBB3, PDZD2, TMEM176B, TF, AK4, CEP15, EIF1AX, FGG, DCXR, SMC1A, NSL1, CXCL9, ADIRF, POLG2, NPDC1, EFCAB11, NEMP1, NPRL2, PENK, FAR2, MATN2, DEPP1, GCA, SPINK1, PPM1H,
CLU, TNFSF10, GPNMB, ENPP2, ATP6V0E2, ALOX5, SELENOP, ZNF22, GGH, TARP, SERPINA1, HMMR, C14orf132, CCDC47, PADI2, MGP, PCP4, EMX2, SLC24A3, YTHDF1, ARL6IP5, HILPDA, GNAS, ELF5, NUSAP1,
C1RL, CCNA2, CXCL13, APOD, ATP2B4, CHKA, ALDH2, KRT19, HLF, PPP1R3D, NEK2, CAT, TSC22D3, TMPO, RARRES1, ADD3, PDCD4, ARHGEF40, XBP1, TRIM24, DDX17, SLC15A2, WFS1, ALDH3B2, NUPR1,
MARCKS, PEX11A, EMP2, CRIP2, HADHA, COMT, MAOB, KCNMA1, COCH, RSRP1, LYST, RAMP1, GATM, CCDC85B, HMGB1, CFD, TAGLN2, CPD, RAD21, GALNT12, TMT1A, IFI44L, SCARB2, PSCA, CRISP3,
EYA2, UCP2, DHRS2, IGFBP2, KCTD12, NLRP2, HOXC6, RFC5, ACTR2, GSN, GPM6B, RPL39L, PRKCA, PSMB8, EPHA3, FXR1, LY75, C6orf62, ADGRG2, C1orf54, GABRP, COX11, CYP4B1, NDRG2, FKBP1A,
RCN2, PURA, OLFML3, TFPI2, TSPAN13, PIK3R1, ID2, SF1, LRIG1
